Silenced gene: BRWD3
Species: Homo sapiens
Database: CM4AI KOLF21J CRISPRi Gene Perturbation Atlas, Harmonizome

Up-regulated genes (254):
ACKR3, ACSM6, ADPRHL1, AGBL4, ALDH1A1, ALDH3B2, ALG6, AMN, ANAPC2, AP5S1, ARFGAP1, ARHGDIB, ARL5C, ASIC4, ASMT, ATP13A4, ATP7A, B3GAT1, BLNK, BTBD16, BZW2, C11orf87, C17orf107, C22orf31, CABP7,
CACNG7, CAPN11, CCDC184, CD19, CD2BP2, CD8B, CD93, CDH19, CDKN1C, CEACAM20, CEBPA, CELA2B, CHI3L2, CHP2, CHTF8, CIMAP2, CIST1, CLEC4A, CLEC4D, CNDP1, CNN2, COX7B2, CSDC2, CTAGE9, CXCL2,
CXCR2, CXCR5, CXorf58, CXorf65, CYP3A4, DAD1, DBH, DCLK3, DDX4, DEFB134, DGAT1, DND1, DRC1, DRC10, DRD5, DUOXA1, DUXA, EFCAB3, EFCC1, EIF2AK4, EIF4E1B, ELMOD2, ELP3, EMCN, ENTHD1,
ERVFRD-1, FABP3, FAM161B, FBP2, FBXO5, FMR1NB, FNDC1, FNDC7, FNDC8, FOXC1, FPR1, FRMPD2, G0S2, GC, GJB1, GJB6, GLI2, GNG4, GNLY, GOLGA6L4, GRAPL, IGSF22, IL18R1, IL21R, IL2RA,
INSL3, IQCJ, JAML, KCNC2, KCND2, KCNF1, KDELR2, KIF18A, KIF3A, KLHL8, KMO, KRT77, LAMB1, LARGE2, LIG4, LMNTD1, LNX2, LOC124901449, LOC124903233, LPAR5, LRRC9, LRRK2, LTB, LY6G6D, LYL1,
MAGEC3, MATCAP2, MCHR1, MEIG1, MEP1B, MFAP5, MGAM2, MINK1, MRC1, MRPS33, MT1M, MTMR11, MYCT1, MYH13, MYH14, MYO16, NDFIP1, NDRG1, NEMP2, NIBAN3, NMUR1, NOTCH2NLB, NPIPA9, NR1I3, NRG4,
NRN1, NYX, OIP5, OR10H1, OR8A1, OSR2, OTOP2, OVGP1, P2RY2, PAG1, PCDHA1, PCDHAC2, PCDHGA4, PCDHGA9, PDE1B, PEAR1, PGA3, PHOX2A, PIP4K2A, PITX2, PLEKHH3, PLK5, PODN, POU3F2, PPP1R14C,
PRPS1, PRR14, PRR35, PRSS55, PTGER2, PTGS2, PTPN20, RAB11FIP5, RASSF10, RBCK1, RFPL2, RHOJ, RIF1, RNASE1, RPL27A, RPL36AL, RPS6, RSPO1, SARM1, SCNN1G, SEC14L2, SLC10A1, SLC13A5, SLC22A13, SLC25A2,
SLC35E3, SLC38A3, SMIM17, SMIM9, SOWAHB, SP6, SPACA3, SPATA31F1, SPATC1, SPEF1, SPINK13, SPINK6, SPOCK2, STAB1, STX17, STX4, SYCP2, TAL2, TAS2R50, TBCA, TCFL5, TEKTIP1, TEX19, THBD, TLR4,
TMEM176A, TMEM233, TNFRSF18, TNFRSF25, TPM2, TRHR, TSPAN19, TSPAN3, TSSK1B, TUBB8B, UBE2J2, ULBP3, UNC93A, USP11, USP17L7, USP50, UTS2B, VANGL1, VCX3A, VCX3B, WNK4, XG, XNDC1N, ZFAND6, ZFP3,
ZGRF1, ZMYM6, ZNF648, ZNF684
